Organism: Homo sapiens
Source: Harmonizome dataset CMAP Signatures of Differentially Expressed Genes for Small Molecules
Set type: small molecule perturbation
Association: gene-small molecule associations by differential expression of gene following small molecule perturbation
Measurement: gene expression by microarray

Increased expression (100):
- CDKN1A (cyclin dependent kinase inhibitor 1A)
- CLDN1 (claudin 1)
- MMP13 (matrix metallopeptidase 13)
- CTH (cystathionine gamma-lyase)
- ARC (activity regulated cytoskeleton associated protein)
- WDR19 (WD repeat domain 19)
- SYNE3 (spectrin repeat containing nuclear envelope family member 3)
- RAI2 (retinoic acid induced 2)
- MMP1 (matrix metallopeptidase 1)
- ABAT (4-aminobutyrate aminotransferase)
- MAK (male germ cell associated kinase)
- AVPI1 (arginine vasopressin induced 1)
- COL11A2 (collagen type XI alpha 2 chain)
- MERTK (MER proto-oncogene, tyrosine kinase)
- TBXA2R (thromboxane A2 receptor)
- DUSP10 (dual specificity phosphatase 10)
- FOS (Fos proto-oncogene, AP-1 transcription factor subunit)
- KLF2 (KLF transcription factor 2)
- ST3GAL5 (ST3 beta-galactoside alpha-2,3-sialyltransferase 5)
- CORO1A (coronin 1A)
- EFNA3 (ephrin A3)
- GMPR (guanosine monophosphate reductase)
- INSIG1 (insulin induced gene 1)
- NEDD9 (neural precursor cell expressed, developmentally down-regulated 9)
- SLC16A3 (solute carrier family 16 member 3)
- CRYBG2 (crystallin beta-gamma domain containing 2)
- PRKAR2B (protein kinase cAMP-dependent type II regulatory subunit beta)
- SCD5 (stearoyl-CoA desaturase 5)
- CFAP69 (cilia and flagella associated protein 69)
- ELOVL4 (ELOVL fatty acid elongase 4)
- EDNRA (endothelin receptor type A)
- WSB1 (WD repeat and SOCS box containing 1)
- ANGPTL4 (angiopoietin like 4)
- CACYBP (calcyclin binding protein)
- PSMB9 (proteasome 20S subunit beta 9)
- PRPH (peripherin)
- TUFT1 (tuftelin 1)
- OASL (2'-5'-oligoadenylate synthetase like)
- TJP3 (tight junction protein 3)
- BAIAP2 (BAR/IMD domain containing adaptor protein 2)
- AMBRA1 (autophagy and beclin 1 regulator 1)
- TUBB2B (tubulin beta 2B class IIb)
- STC1 (stanniocalcin 1)
- MINDY3 (MINDY lysine 48 deubiquitinase 3)
- ZFP36 (ZFP36 zinc finger CCCH-type)
- STON1 (stonin 1)
- CA5B (carbonic anhydrase 5B)
- CXCR4 (C-X-C motif chemokine receptor 4)
- GFPT2 (glutamine--fructose-6-phosphate transaminase 2)
- MMP10 (matrix metallopeptidase 10)
- RPL37A (ribosomal protein L37a)
- STOM (stomatin)
- TFEC (transcription factor EC)
- ABCG1 (ATP binding cassette subfamily G member 1)
- CCN2 (cellular communication network factor 2)
- MATCAP2 (microtubule associated tyrosine carboxypeptidase 2)
- EFEMP2 (EGF-like fibulin extracellular matrix protein 2)
- BAMBI (BMP and activin membrane bound inhibitor)
- KCNJ2 (potassium inwardly rectifying channel subfamily J member 2)
- DNAJB1 (DnaJ heat shock protein family (Hsp40) member B1)
- GUCY1B1 (guanylate cyclase 1 soluble subunit beta 1)
- CRISPLD2 (cysteine rich secretory protein LCCL domain containing 2)
- SYT11 (synaptotagmin 11)
- SERPINI1 (serpin family I member 1)
- LMCD1 (LIM and cysteine rich domains 1)
- SAP30 (Sin3A associated protein 30)
- RETREG1 (reticulophagy regulator 1)
- RGL1 (ral guanine nucleotide dissociation stimulator like 1)
- SERPINE1 (serpin family E member 1)
- UAP1L1 (UDP-N-acetylglucosamine pyrophosphorylase 1 like 1)
- NHERF1 (NHERF family PDZ scaffold protein 1)
- NFKBIE (NFKB inhibitor epsilon)
- PLPPR4 (phospholipid phosphatase related 4)
- SH3GL3 (SH3 domain containing GRB2 like 3, endophilin A3)
- SLC30A1 (solute carrier family 30 member 1)
- FAM110B (family with sequence similarity 110 member B)
- CLTCL1 (clathrin heavy chain like 1)
- KCNS3 (potassium voltage-gated channel modifier subfamily S member 3)
- AGTR1 (angiotensin II receptor type 1)
- AADAC (arylacetamide deacetylase)
- AQP3 (aquaporin 3 (Gill blood group))
- FABP4 (fatty acid binding protein 4)
- DENND3 (DENN domain containing 3)
- EGR2 (early growth response 2)
- GLCE (glucuronic acid epimerase)
- TNFSF9 (TNF superfamily member 9)
- PDE4DIP (phosphodiesterase 4D interacting protein)
- CITED2 (Cbp/p300 interacting transactivator with ED-rich tail 2)
- NEAT1 (nuclear paraspeckle assembly transcript 1)
- NEDD4L (NEDD4 like E3 ubiquitin protein ligase)
- NPC1 (NPC intracellular cholesterol transporter 1)
- DUSP1 (dual specificity phosphatase 1)
- TBC1D2 (TBC1 domain family member 2)
- RUNDC3B (RUN domain containing 3B)
- KIF5C (kinesin family member 5C)
- RANBP1 (RAN binding protein 1)
- ING2 (inhibitor of growth family member 2)
- PLAG1 (PLAG1 zinc finger)
- IL7 (interleukin 7)
- EEIG1 (estrogen-induced osteoclastogenesis regulator 1)

Decreased expression (100):
- AAR2 (AAR2 splicing factor)
- ADGRG2 (adhesion G protein-coupled receptor G2)
- ADGRG6 (adhesion G protein-coupled receptor G6)
- ADNP (activity dependent neuroprotector homeobox)
- ANKFY1 (ankyrin repeat and FYVE domain containing 1)
- AP4M1 (adaptor related protein complex 4 subunit mu 1)
- ARSJ (arylsulfatase family member J)
- ASPSCR1 (ASPSCR1 tether for SLC2A4, UBX domain containing)
- BAG2 (BAG cochaperone 2)
- BCAR3 (BCAR3 adaptor protein, NSP family member)
- C1RL (complement C1r subcomponent like)
- C8orf44 (chromosome 8 putative open reading frame 44)
- CBR3 (carbonyl reductase 3)
- CLUHP3 (CLUH pseudogene 3)
- COA7 (cytochrome c oxidase assembly factor 7)
- CUL1 (cullin 1)
- CYREN (cell cycle regulator of NHEJ)
- DEF6 (DEF6 guanine nucleotide exchange factor)
- DEPDC1 (DEP domain containing 1)
- DNAJC17 (DnaJ heat shock protein family (Hsp40) member C17)
- DUSP4 (dual specificity phosphatase 4)
- ELF1 (E74 like ETS transcription factor 1)
- FADD (Fas associated via death domain)
- FAM169A (family with sequence similarity 169 member A)
- FJX1 (four-jointed box kinase 1)
- FOSL1 (FOS like 1, AP-1 transcription factor subunit)
- FOXA1 (forkhead box A1)
- FST (follistatin)
- GABPA (GA binding protein transcription factor subunit alpha)
- GABPB1 (GA binding protein transcription factor subunit beta 1)
- GBX2 (gastrulation brain homeobox 2)
- GIN1 (gypsy retrotransposon integrase 1)
- HAS2 (hyaluronan synthase 2)
- HIRIP3 (HIRA interacting protein 3)
- HMGA2 (high mobility group AT-hook 2)
- HMGB3 (high mobility group box 3)
- IFIT2 (interferon induced protein with tetratricopeptide repeats 2)
- IL7R (interleukin 7 receptor)
- INHBB (inhibin subunit beta B)
- INTS14 (integrator complex subunit 14)
- ITPKB (inositol-trisphosphate 3-kinase B)
- JHY (junctional cadherin complex regulator)
- KAT6B (lysine acetyltransferase 6B)
- KEAP1 (kelch like ECH associated protein 1)
- LIF (LIF interleukin 6 family cytokine)
- LMNB1 (lamin B1)
- MEPCE (methylphosphate capping enzyme)
- MTA2 (metastasis associated 1 family member 2)
- NFKB1 (nuclear factor kappa B subunit 1)
- NHEJ1 (non-homologous end joining factor 1)
- NME6 (NME/NM23 nucleoside diphosphate kinase 6)
- NRIP1 (nuclear receptor interacting protein 1)
- NUP62 (nucleoporin 62)
- PARP12 (poly(ADP-ribose) polymerase family member 12)
- PCOLCE (procollagen C-endopeptidase enhancer)
- PLAU (plasminogen activator, urokinase)
- PLK1 (polo like kinase 1)
- PLPP3 (phospholipid phosphatase 3)
- POGK (pogo transposable element derived with KRAB domain)
- POMT2 (protein O-mannosyltransferase 2)
- PPCDC (phosphopantothenoylcysteine decarboxylase)
- PPP1R9A (protein phosphatase 1 regulatory subunit 9A)
- PSMD7 (proteasome 26S subunit, non-ATPase 7)
- PTGFR (prostaglandin F receptor)
- RBM4B (RNA binding motif protein 4B)
- RIN2 (Ras and Rab interactor 2)
- SCAF8 (SR-related CTD associated factor 8)
- SERPINH1 (serpin family H member 1)
- SETD1B (SET domain containing 1B, histone lysine methyltransferase)
- SH3TC2 (SH3 domain and tetratricopeptide repeats 2)
- SINHCAF (SIN3-HDAC complex associated factor)
- SLC14A1 (solute carrier family 14 member 1 (Kidd blood group))
- SLC37A1 (solute carrier family 37 member 1)
- SMAGP (small cell adhesion glycoprotein)
- SMG9 (SMG9 nonsense mediated mRNA decay factor)
- SMPDL3A (sphingomyelin phosphodiesterase acid like 3A)
- SOX12 (SRY-box transcription factor 12)
- SRSF4 (serine and arginine rich splicing factor 4)
- SUV39H1 (SUV39H1 histone lysine methyltransferase)
- SYNPO (synaptopodin)
- TEP1 (telomerase associated protein 1)
- TGFB1I1 (transforming growth factor beta 1 induced transcript 1)
- TGIF1 (TGFB induced factor homeobox 1)
- TLCD3A (TLC domain containing 3A)
- TMBIM1 (transmembrane BAX inhibitor motif containing 1)
- TMC5 (transmembrane channel like 5)
- TNFRSF12A (TNF receptor superfamily member 12A)
- TOMM22 (translocase of outer mitochondrial membrane 22)
- TRABD (TraB domain containing)
- TRIB3 (tribbles pseudokinase 3)
- URGCP (upregulator of cell proliferation)
- USP21 (ubiquitin specific peptidase 21)
- VEGFC (vascular endothelial growth factor C)
- YARS2 (tyrosyl-tRNA synthetase 2)
- YJU2 (YJU2 splicing factor homolog)
- ZC3H4 (zinc finger CCCH-type containing 4)
- ZNF532 (zinc finger protein 532)
- ZNF692 (zinc finger protein 692)
- ZNF711 (ZFX family zinc finger ZNF711)
- ZNF76 (zinc finger protein 76)

Gene set: trichostatin A-5981
